# Trihexyphenidyl-588 mg/kg in CMC-Rat-Heart-5d

Organism: Rattus norvegicus
Source: Enrichr library DrugMatrix
Set type: genes differentially expressed in rat or human cells and tissues after a compound
Resource: https://ntp.niehs.nih.gov/drugmatrix/

Up-regulated or higher (265):
Mrfap1, Bckdhb, Usp2, Mfn1, Fgf9, Cep19, Decr1, Nexn, Atp5mf, Tln1, Ccl2, Pdp1, Ddc, Acox1, Aldh6a1, Ankrd13c, Bag3, LOC685548, Kcna2, Tnni3, Acot13, Slc16a1, Mtmr2, Trak1, Rpl32,
Larp4b, Psenen, Txlnb, Slc35f5, Plaat3, Cdc50a, Sptbn1, Mtus1, Acat1, Bag6, Wdr77, Fundc1, Npm1, Etfb, Mfn2, Fhl1, Prdx1, Eif5, Atp5f1c, Ldhb, Zfp180, Rab6a, Slc25a30, Cul3, Ppfibp1,
Ugp2, Nme2, Pole4, Glul, Abcc1, Perp, Wbp2, Trim63, Depp1, Bfar, Klc1, Lgals3bp, Lgals3, Cdv3l1, Ckm, Herpud1, Golga4, Myh9, Polr2f, Fyttd1, Sod1, Bud31, Retsat, Lsm14a, Irf2bpl,
Rps11, Xirp1, Mxd4, Rapgef5, Rpl23, Pdk4, Mavs, Ndufb7, Ccl6, Rere, Ybx1, Arl2bp, Prps1, Acadl, Cops9, Fam120a, Acadm, Shank3, Lrg1, Hipk1, Cryab, Serbp1, Rbbp7, Fabp4, HIAT1,
Mif, Tns1, Eif3h, Apoo, Pnpla2, Atp2b1, Uba3, Per1, Zc3h15-ps3, Psmb4, Itga7, Trappc13, Btg2, Adora3, Lmod2, Cpt1b, Luc7l2, Psma2, Mybpc3, Pmpca, Vdac3, Atp5f1a, Psma6, Prpf38b, Hrc,
Anxa5, Tubb4b, Ctla2a, Nek9, Rpl6, Rps8, Hspa8, Qki, Sult1a1, Myl3, Med1, Ndufs2, Ttc7b, Zfp36, Klf15, Ifrd1, Arl8b, Kat2b, Oas1k, Dusp3, Araf, Kmt2b, Zfand6, Dab2ip, Sesn1,
Scp2, Vegfa, Hspb7, Adamts1, Alas1, Gbe1, Gda, Gpc1, Tcf4, Nisch, Hspb8, Rraga, Nudt7, Tceal9, Ifngr1, Cd63, Coa5, Atp1b1, Hmgb1, Ephx2, Atf3, Lrpprc, Tpm1, Zfp638, Slc38a2,
Plec, Enc1, Chchd3, Gpihbp1, Nr1d2, Dgat2, Lmcd1, Cyp2e1, Rbm25, Ndufv2, Ivns1abp, Egln1, Fam162a, Actn2, Lyve1, Cox17, Bhlhe41, Spop, Klf9, Arhgap44, Cebpd, Psma4, Gnb1, Cyp4b1, Cops4,
Zeb1, Zfp36l2, Cxcl1, Pde4dip, Hnrnpk, Txnip, Son, Tsc22d3, Pitpnb, Dync1li2, Vdac2, Myh11, Ppp1cb, Ptpn11, Tgoln2, Clic5, Tnrc6a, Adprhl1, Hspa5, Uqcrh, Anapc5, Rbpms2, LOC120101643, Nomo1, Slc2a4,
Trim72, Ldaf1, Nptxr, Fbxw11, Etf1, Hprt1, Rbm39, Rps20, Fmc1, Rps6, Use1, Mag, Csrp3, Prodh1, Hmgn1, Ndufa5, Spsb1, Fh, Ptgr1, Gclm, Cct2, Resf1, Kcnt1, Abra, Tob2,
Suclg1, Hnrnpm, Uqcrc2, RGD1564906, Ndufs6, Nop53, Pts, Penk, Ehd1, Akap17a, Pln, Cd36, Nnt, Dlc1, Ddx50

Down-regulated or lower (335):
Pnrc1, Vezf1, Dhrs11, Mfap5, Pacsin2, RT1-Da, Hacd1, Mdh2, Tjp1, S100a4, Calm3, Prr13, Chmp6, Id3, Acadvl, Dynll1, Kmt5a, C20h6orf136, Plekhf1, Igfbp5, Tmem38a, Cox6a2, Micos10, Cidea, Loxl1,
Cycs, Col6a3, Lias, Lum, Rtl8a, Prdx2, Lamtor4, Dram2, Mgat3, Ldhal1, Fam89b, Sub1, Raly, Ccng1, Bmal1, Akt2, Doc2g, Amhr2, Sod2, Akr1b1, Mdh1, Inha, Snapin, Cdkn1a, Cfl1,
Sparc, Pacc1, Ndufb8, Kank1, Rpsa, Col5a3, Mknk1, Maged2, Tppp3, Lcp1, Popdc2, Snw1, Ap1s2, Arf5, Sdhb, Eef2, Bckdk, Ndufa10l1, Ak3, Serp1, Mrpl9, C1qbp, Higd2a, Hopx, Pgk1,
Nfe2l2, Hmga2, Wls, Col4a1, Sdhd, Swi5, Tbca, Atp5po, Clpx, Ccdc80, Cavin1, Sln, Tcp1, Rack1, Hspe1, Slc25a20, Ndufs7, Trappc6a, Tsc22d4, Timm21, Mcee, Cox7a2l, Mrps35, Babam2, Lamtor1,
Armcx3, Rab11a, Slc6a8, Cox8b, Stx17, Pdlim1, Tmem50b, Abhd18, Guk1, Nfib, Pmp22, Ppp1r14c, Pkdcc, Fth1, Tagln2, Copa, St3gal6, Anxa2, Pcsk6, Cdip1, Dus1l, Timm13, Itgb1bp2, Clu, Fbln5,
Postn, Mrps24, LOC120102456, Pmvk, Ndufb10, Lamp1, Obscn, Plpp3, Tfrc, Trpc4ap, Selenof, Pcmtd2, Uqcc1, Efnb3, Csrp1, Psme1, Hbs1l, Echs1, Hnrnpa1, Ctbp1, Selenop, Eln, Ppa1, Cox7b, Sorbs2,
Apln, Dctn5, Timm22, Prph, Rps15, Rpl39, Rxrg, Acad8, Esd, Rps10, Mrpl17, Smtn, Mrps16, Rhoa, H1f0, Ppp1r18, Bpnt1, Oxa1l, Mlip, Macrod1, Bpgm, Sparcl1, Fam111a, Akt1, Hhatl,
Cs, Tsc22d1, Ppp2ca, Phospho1, Igfbp6, Lage3, Lzts2, Iqsec2, Slc48a1, Maf1, Msrb1, Atp5f1d, Stmn1, Pfdn1, Casq2, Ahdc1, Ndufaf8, Cox10, Tmem256, Ywhah, Btbd1, Mmp15, Acta1, Tuba1b, Ptgis,
Rab3a, Mims1, Ltbp4, Arid2, Rock2, Rpl10a, Usp5, Tubb5, Mrpl41, Camk1, Pnp, Pgam1, Acads, Mpst, Fhl2, Kiaa1191, S100a1, Hcfc1r1, G0s2, Napa, Itm2c, Mpc1, Clpp, Eif5b-ps1, Psmd13,
Cd48, Phpt1, Plaa, Ccnd2, Rpl10, Spink8, Cxxc5, Atp5pb, Lamtor2, Urod, Ppp1r3c, Dohh, Anp32e, Hspb6, Cox14, Ibsp, C18h18orf32, Mrps12, Bsg, Psmb3, Selenow, Atp5mc2, Bzw2, Pcolce, Pla2g5,
Lamtor3, Tmcc2, Lynx1, Gpx3, Ctsh, Rela, Phb2, Nudt4, Pgp, Mgp, Timm17a, Hip1r, LOC690109, LOC100910973, Mrpl16, Dhrs7c, Tmem14c, Tspan3, Hadh, Sema6a, Npc2, Akr1a1, Nap1l4, Nlgn2, Ndufb11,
Cbx6, Sh3bgr, Tmem223, Pkig, Alas2, Hsbp1, Psmb10, Plpp7, Vim, Cd74, Mrpl28, Park7, Tyrobp, Tpd52l1, Psmc4, Cavin3, Kdelr1, Ppif, Ucp2, Cdc42, Pyroxd2, Nrep, Fitm1, Ppp2r1b, Col4a5,
Gja1, Ybx3, Rexo4, Smad5, Got2, Fblim1, Psmb7, Ehd4, Lgals1, Necap1, Glrx3, Sec11a, Wsb2, Tacr1, Ldha, Acaa2, Atp5mc1, Rhoc, Ndufb5, Ivd, Pmm2, Tle5, Neurl2, Ltap1, Isoc2b,
Cox5a, Atp5mc3, Adam15, Htra1, Eif4a1, Sert1, Cfap20, Dyrk2, Casq1, Nid2
